CRCGN017_MCF10A.TP53.M_24H:G06
Homo sapiens, Harmonizome dataset Carcinogenome Chemical Perturbation Carcinogenicity Signatures

1,1-dichloroethane 10.83 um perturbation at 24 h in MCF10A.TP53.M (Carcinogenome)

Set type: small molecule perturbation
Association: gene-small molecule perturbation associations by differential expression of gene following small molecule perturbation
Measurement: gene expression by L1000 assay

Increased expression (19):
CNRIP1, E2F2, EIF1AY, CETN3, KDM5D, SLC37A4, DDX3Y, USP9Y, SLC15A2, SULT1E1, HBA1, TLCD3A, PRKAA1, UTY, TSG101, RRP8, RPS6KA1, ZFY, ACYP2

Decreased expression (22):
- MRPS2 (mitochondrial ribosomal protein S2)
- PPP2R5E (protein phosphatase 2 regulatory subunit B'epsilon)
- CDC45 (cell division cycle 45)
- PAEP (progestagen associated endometrial protein)
- CANT1 (calcium activated nucleotidase 1)
- PPP1R26 (protein phosphatase 1 regulatory subunit 26)
- KDM5C (lysine demethylase 5C)
- UBA1 (ubiquitin like modifier activating enzyme 1)
- UFM1 (ubiquitin fold modifier 1)
- SMC1A (structural maintenance of chromosomes 1A)
- RPIA (ribose 5-phosphate isomerase A)
- TRIB3 (tribbles pseudokinase 3)
- PCNA (proliferating cell nuclear antigen)
- DYNLT3 (dynein light chain Tctex-type 3)
- VDAC1 (voltage dependent anion channel 1)
- ZRSR2 (zinc finger CCCH-type, RNA binding motif and serine/arginine rich 2)
- TIMP1 (TIMP metallopeptidase inhibitor 1)
- SEC16A (SEC16 homolog A, endoplasmic reticulum export factor)
- PUDP (pseudouridine 5'-phosphatase)
- CD320 (CD320 molecule)
- MED22 (mediator complex subunit 22)
- MAN1B1 (mannosidase alpha class 1B member 1)
